GSE125014 1 V 2 ENZALUTAMIDE HUMAN (part 2 of 2)
Homo sapiens, Enrichr library RummaGEO DrugPerturbations 2025

Study: GSE125014
Set type: genes differentially expressed after treatment with a drug or compound
Resource: https://rummageo.com/

Down-regulated or lower, continued:
DDX18, STK26, ORC6, MYBL2, SLC25A22, PRKRA, PRSS58, NUP107, EDC4, ODF2, LRRC20, EAF1, PRIMA1, NME2, GATD3, NME1, STX2, RRS1, NETO1, FBF1, STON2, PRR36, KIF22, ARL4A, HYAL3,
CDC6, BRIP1, UBE2Z, VPS37C, GSTA1, MCPH1, KLK8, TRIM68, HAUS7, CDCA7L, LMO4, PITRM1, ZNF74, MRPL17, PFAS, PRIM1, EHF, COL5A2, RFC4, ERLIN1, PIGW, POLE, KNSTRN, BRK1, INAVA,
ENTR1, DERA, HAUS4, SLC36A4, CYP2E1, HS1BP3, SLC9B2, HES7, RSU1, GGA2, TACC1, JAM3, CARM1, ACSS1, MKI67, MPZL2, INO80C, AFG2A, PDPR, ISCA1, CHAC1, MRAS, TMPRSS11E, SLC25A23, ECE1,
RRP1B, SNRNP40, SRPRB, UHRF1, NCAPG2, CRACD, CSRP1, POLR1A, STK40, NPAS2, PDE4B, TRAF3, RPL7, MBD3L4, RRP7A, PDCD11, ST6GAL1, CITED2, ANXA5, STAT3, GALNT14, RAI14, CEP170B, A2ML1, RAB31,
PPP1R14C, OR51E1, EME1, RSL1D1, BOC, NEK2, SLC25A5, C6orf132, CHRAC1, WARS1, DDC, MIF4GD, GOSR2, FAM221A, ICA1, KCNJ9, NEO1, MYRF, NSUN2, SKA2, NPM1, COMMD9, SRMS, STXBP6, OSBPL10,
APCDD1, RPL17-C18orf32, C11orf71, FAM120A, CDC25C, BAG2, TNFSF10, SMARCA4, SCO1, RBBP7, NUP85, COLGALT2, RPS12, DNMT1, WDR3, BTN3A2, ANKEF1, CENPI, AIMP2, GSR, RXYLT1, SELENON, DSCC1, CAMSAP1, DIAPH1,
MTBP, MMP16, PCNX4, CD83, CDK5R1, MTURN, FAM53A, PKP2, ZFTA, PAX1, WDR36, BLOC1S1, UXS1, ZCCHC24, MAOA, ELL3, ACSM1, LSM8, PDP2, ZPLD1, FANCF, PRMT5, COMMD4, WDTC1, PEX26,
ELOVL5, SENP1, TMEM184B, PAGE1, CSTF2, UBE2T, POMGNT1, CTDSPL, MAP3K21, ALOXE3, REEP4, FTL, POLR3H, ABLIM1, HJURP, GALNT3, SFTPA2, DUSP9, FANCB, ACSM3, GPAT4, FYCO1, LYAR, UBN2, BRDT,
TMEM62, MTHFD1L, IMPDH1, ISG20L2, TMEM179B, NAA15, PARK7, SMCO4, FRMPD2, PABPC4, EFNA5, ZIC2, TSPAN17, PSAT1, UBQLN4, ZBED4, NBEAL2, ANLN, WDR76, ABRAXAS1, PYGL, PTPN14, PDIA6, RAP2B, CCNB1,
C5orf22, SYT4, INCENP, ACOD1, GTF3A, WDR4, CIROZ, NF2, SLC68A1, MICAL2, SH3D19, DLST, SMPD2, CEP152, VIM, TOR1B, BCHE, EYA3, SLC33A1, RRM1, GPX8, SBK1, HPRT1, SAMD5, FZD4,
SORBS1, DNASE1L3, HEPH, UBE2G2, PRADC1, NPTX1, SLC35E3, IGF1, CXXC4, ASPH, POLR2M, STX12, LAMA1, SLC1A3, TTBK1, TRAIP, PLK4, RSAD1, TTI1, PCBD2, RPL22L1, EPPK1, TM7SF3, CXCL16, OASL,
ERI3, ZWINT, MVB12B, TMEM42, E2F7, RPL12, QRICH2, EDA, FAM8A1, ODAM, ARHGEF39, SCARB1, EIF2S3, B3GNT6, KCNN2, SND1, PHGDH, PRMT6, PLEKHS1, EBNA1BP2, RPL14, ZFP69B, VDR, LARP1, PPM1G,
ICMT, ALDH4A1, BIRC5, NEU3, NCAPD3, NIP7, NUDT16, SSH3, SP6, KIFBP, PLCH1, CIP2A, GLMP, NCR3LG1, NOM1, MTHFD2, ZDHHC23, TUBGCP3, ATG13, OSBPL5, AMACR, GTSE1, CCDC47, NFE2L3, KBTBD11,
LDLRAD3, H2AZ2, RPS15A, TPX2, SLC16A1, PARP1, BUB1B, RUMY2, ARC, BOLA2B, SEPTIN10, AMTN, STMN1, TONSL, GABRA5, SFXN4, SIDT1, HES6, TACC3, SHROOM1, NVL, TAGLN2, NUDT11, NETO2, ZNF593,
RPS6, FTSJ1, C14orf132, AHSA1, KNOP1, MIS12, SLC38A12, RIOK2, FAM86B1, NOAZFP, SLC25A21, RDH13, UBR7, H2AX, PABPC1, MTFR2, LMNB1, SIAH2, NAGA, DIS3L, FANCI, CTPS1, ATIC, GDNF, H2AZ1,
ARHGEF26, MAPK4, FKBP1A, KMT5A, PDGFRL, SPIN4, GLS2, CARMIL1, IARS1, PPM1H, SIGMAR1, NASP, TCP11L1, MAK16, DAAM2, ZNF532, NOL6, CNOT9, PRCC, PALS2, ABHD4, CADPS2, AEN, UBE2O, PTGER4,
CSGALNACT2, CHPT1, SARM1, HPCAL4, UBIAD1, MIS18A, PLA2G4A, ST6GALNAC1, EGFR, ESPL1, CPNE2, CDIP1, CENPM, HNRNPA1, SLC39A3, TXN2, KLK4, GEMIN5, LIFR, NPTX2, XPNPEP1, RPS4X, PLK3, NAT9, CCDC18,
CDCA7, PCDHGC3, FXN, RIOX2, DEGS1, APEX2, TTL, TRIM37, ARMC6, NCOA4, MTARC1, MRPS27, MICAL3, FAM3C, CCT6A, RAB3IL1, PRPF4, RAB19, RPL7L1, TMEM123, POLE2, RCC1, ATXN7L2, RPN1, NFYA,
CEP83, AK2, TRPV6, PLK2, COMMD7, DDX39A, PSMD11, PNPO, ZC3H4, LCMT2, ILDR2, SLC25A33, KLRG2, TTC29, TAFA2, NAT10, TERT, SH3PXD2B, IRX4, POLE4, NKX3-1, SRSF8, CLBA1, SLF1, XRN1,
CENPH, SAMD13, POLD2, MNS1, KLKB1, VMA12, POLR1E, METTL2B, RAD51D, PLEKHA1, TSPYL4, ZNF704, KIAA0930, ARMCX4, SEPTIN8, IGF1R, REXO2, SRBD1, ERI1, HIPK2, RRP15, RALY, KIF20A, KLK2, BRMS1L,
NCKAP5L, PPIL2, TTR, GEMIN4, CDCA5, TIRAP, C16orf95, LRIG1, WDR75, TMED8, PLLP, TAF4B, SLC43A1, PPP6R1, MAPK13, IGFLR1, VSIG2, AFAP1, DNM3, PPY, ASPNAT, POM121C, GINS3, PLEKHG2, TRIP13,
SEC14L3, KCNAB2, RYK, DKC1, RBM38, DEPDC1B, CBX6, ABCD1, MYO19, MAML1, MAFB, AURKB, CCNB2, CHAF1A, BTN3A1, CALCRL, BRPF3, KRT6C, RBFA, KLHL23, MCAT, CCNA2, MIURF, EXO1, AFAP1L2,
HMGN4, EIF4E3, EIF3B, TIMELESS, USP22, PES1, CPSF7, TMEM177, MAP7D3, APOBEC3B, ITGA6, SYT13, MMP12, NUP35, RNPEPL1, DDX54, CTDSP2, ROBO1, TYMS, CLN6, FANCA, RTN4RL2, MRPL4, CSKMT, STK36,
SDHAF3, TARBP1, KIF18B, CCDC85C, SRSF3, DNAJC22, CASC3, SGPL1, ARF5, TLL1, PABIR2, GEMIN6, PIGM, OSTC, CLTA, WBP11, TBC1D5, MLLT6, TXNRD1, ANAPC5, CFAP263, MGAT5, PRMT3, PITHD1, BRI3BP,
RPS10-NUDT3, CILK1, GPRIN1, KARS1, NOCT, EIF3I, SLC29A2, NUP58, CACYBP, NRM, RHOBTB1, MSI1, HYCC1, SLC39A8, TUB, CALU, COLGALT1, CIAO1, PRRC2B, IMPA2, STK35, TCAF2, RPS27A, KCNQ5, TRIM7,
ASXL1, LGI2, HEBP1, POGLUT2, SEC24D, ALKBH2, PPM1F, PHC2, SMAGP, MALT1, PPID, RNF43, NUSAP1, MAP4, RNFT2, REXO5, PACS2, COPS7B, F2R, RPF2, NR2F1, CS, MCOLN1, GLIPR2, HELLS,
PLPP1, TBC1D2B, DPAGT1, SULT2B1, METTL1, HIGD1A, SEH1L, RBMXL1, FOXO3B, FAM216A, CDC20, TSLIG3A, POLR1F, JPT1, FZD2, ARHGAP23, CMBL, THEM6, SLC45A3, KCTD15, NAA40, KPNA4, LPL, ATF4, MAST3,
DOK6, PARP16, SLC6A9, CDCA8, SLC36A1, PHLDA1, RPL15, TBC1D25, DUT, SLC39A14, FERMT1, ANO6, TXNDC11, ASNS, SLC1A4, MCM4, BMAL2, RNASEH2A, RNF130, BMP6, MYBBP1A, EEF2KMT, STOX2, TMEM201, TNFAIP8,
PYCR3, MAGI1, KHDC1, ZNF385B, TP53I11, RTF1, LENG9, PTTG1, CDK18, MEST, AGR2, PRDX4, ARHGAP31, AFF3, SLC35D4, CTSC, FOXM1, POLR2D, RECQL4, ZNF239, MPHOSPH6, ZDHHC16, MLEC, NCS1, GMCL1,
YBX3, SRCAP, SLC35F2, CCDC88C, FUCA2, RBM12, GREB1, MGLL, UBN1, NOP56, CD2AP, PGAP2, FOXRED1, BTG2, RFC3, SOCS4, LMNB2, PVR, AURKA, PRPS2, SPAG5, LOXL3, UNG, NDOR1, ZDHHC5,
ZNF598, ALDH1B1, MCTP2, E2F1, NCAPH, RFLNB, SYNJ2BP, FBL, CABIN1, ZHX3, ADCY1, STAT5B, NGLY1, PGAM5, CCT3, PCBD1, ACTR5, TMT1A, RNF182, PRPF40B, PCNA, MTFMT, ZC3HAV1L, LRATD2, E2F8,
ERFE, TEAD4, ADAMTS7, SERPINB6, B3GALNT2, PLA2G7, PMAIP1, ALYREF, DHX38, NES, YARS1, MON1B, NOC3L, KLHL8, AMER1, SPPL2A, BTN3A3, DCP1A, GGH, SLC44A1, ZFP41, CCDC86, PRKAR1B, GNL2, WDR55,
ZNF559, TOMM5, DVL3, IFRD2, ZNF367, AIF1L, ULBP1, SREBF2, BLMH, CMSS1, CHMP7, ZNF32, RAB27A, PDIA5, KIRREL1, TEX261, C8orf33, RPL19, MCCC2, PROSER1, BEND3, MCMBP, GSDME, C1orf167, POMZP3,
HS3ST3B1, BLNK, LIN7C, CMTM4, IPO4, IGFBP3, FAM151B, INTS13, DHODH, GPC6, BCAT1, TTLL4, PAK1IP1, RAD54L, HLA-DOB, DPY19L1, TMEM185B, OTULINL, FEN1, RCN3, MCM5, BYSL, RAPGEF1, CYP2J2, TIMCC,
TTC7B, NFATC2IP, CDK2, TYRO3, RRM2, METAP1, ERCC6L, PODXL, COA7, MOCOS, COQ8A, CDC45, SDCBP2, DGKZ, TLR3, FBN2, GINS4, GBP2, RBBP4, MAD2L1, JCAD, BARD1, TIPIN, LSM2, PSMB2,
PNMA2, KCTD5, TMSB15B, CAPN15, SLC5A6, TUBE1, NLN, TSPOAP1, ULBP3, SEMA3C, QTRT1, FAM219A, COL3A1, RGS14, BCL2, EEF1G, DHRS7, MAP3K9, STEAP3, CTSL, SERTAD2, PPARGC1B, SERPINI1, FKBP4, MAT1A,
PRKX, RABGGTB, PHETA1, CCDC87, NUP37, SLC6A20, CDCA3, ACOT11, TMEM179, HIP1, HEMK2, PLOD1, NCAPG, CRTAP, XRCC3, PTPN11, NOP58, HPGD, FAM120B, WDR6, TOR3A, CEP78, CENPP, SEPTIN11, STARD7,
FKBP5, GGCT, FBXO45, KIF24, PMEPA1, FN1, WDR48, POFUT1, TMEM98, BRD3, TP53BP2, MCM8, FAM81A, CCDC112, TUBA1B, SYNE3, PEG3, GNPTAB, SMARCD1, EFS, PPP1R8, HLA-DRA, EEF1B2, SMG5, MXD3,
DZIP1, RUVBL1, ARRDC4, GART, CHAC2, MARVELD1, TCOF1, FJX1, GPC3, TRAF7, GNB4, TUBGCP4, EFHD2, PUS1, EIF2D, CHCHD3, RANBP10, MED21, UPF3B, FBXL7, SSR2, TGFBRAP1, MTHFD1, BHLHA15, TOX4,
GINS1, SURF4, CEP128, FOXRED2, NAT8, CHST3, ZNF124, FNDC10, ADGRL2, GATC, PIF1, NXT1, SMIM29, TRIM27, CAVIN1, NEMP1, SCFD2, NLE1, PNMA3, ARL6IP6, TOM1L1, TMEM37, NCOA6, CNNM1, GHR,
MED19, FBXW8, TSR3, NSD2, SLC7A1, SLC37A3, LYPLA1, FARSB, WDCP, RHOBTB3, CHST15, NCAPD2, TRA2B, DSEL, CCDC97, LHX6, CCDC59, SMKR1, CASP4, DHX34, DDX39B, NXF2, NHEJ1, SPC25, HYOU1,
MAPK1IP1L, ETNPPL, TSPAN33, RAB5B, PRICKLE3, GTF3C1, CDCA4, ZBED3, EIF4EBP1, HLF, HOXA11, PLXNA1, FITM2, AP1M1, NOC4L, SLC23A1, TIMM10, RFC2, CD24, SCMH1, XYLB, GXYLT2, PCDHGB5, PPIB, YARS2,
TMPRSS2, ADGRA3, CNKSR2, LIMD1, OTULIN, OSBPL1A, MCM10, CBX2, DRAM1, QSER1, UCK2, IGSF9, PARP9, SNRPF, RACGAP1, RAN, ATP5F1B, LRIG3, RUNX2, CASP2, AKR1A1, ANTXR1, DYNC2I2, FASN, CEP55,
FARP2, CCNB1IP1, APAF1, STRIP2, PSD4, BMP8A, UGT2B17, UBE2D4, PINX1, KLHL35, LRP8, ZNF275, PIR, SEPTIN3, FAM171A1, PRC1, MYORG, CTTN, ARK2C, RLN1, CLN3, DCBLD1, CELF1, SMCR8, DDX56,
SPC24, PPIH, NIFK, CMTM7, LLPH, WDR43, ARHGAP19, TACR1, MCM6, DCHS1, ARNT2, MEX3A, USP43, RIMS4, VPS36, RPS20, PHKA1, COASY, IMPDH2, VANGL2, PBK, PAXIP1, RPL4, PKMYT1, ERAL1,
SLC9A2, TMEM64, CACNA1D, APEX1, RRM2B, NDC1, SLCO3A1, TRIM29, FOXK2, POLE3, GPRC5B, SRF, NMU, KAT2A, SH2B3, VAC14, CD274, ANKRD29, TBC1D24, ARMH4, NRP1, RPF1, EPB41, KIF2C, BTG1,
TMEM69, RGS3, PWP1, UBE2L6, SLITRK3, SCAMP3, CENPK, CDC25B, UIMC1, DDX11, POLR1B, POLA1, IL1RN, MYC, GRHL2, DHDDS, SPART, TRIM14, COX20, DDX10, RBM8A, RPL23, GPR158, GPR137B, EXOSC2,
DROSHA, GRID1, DFFA, MACROH2A2, TACSTD2, TOX3, NOMO2, XPO5, RAD51C, NUDT21, HMG20A, WNT5A, JPH1, ABTB3, SEPHS1, PARP2, OSR2, IPO5, OIP5, MELK, EIF4A1, ACTL6A, INPP4B, SHQ1, GINS2,
HNRNPAB, PTMA, ZBTB39, COPS3, E2F2, KIAA0040, TRPV1, IVNS1ABP, EPN2, PHC1, STK24, ZDHHC8, GPR149, NCOR2, SNAP23, UXT, PI4K2B, XPC, TMTC1, PSMC3IP, SLC10A3, SLC16A7, RIMS1, ARTN, ABCF2,
RMI2, ZNF276, FURIN, DESI2, CLEC7A, NOD1, ESCO2, SEMA6C, CTSV, TCF19, C11orf24, GPSM2, HMGCS2, SLC35G1, POC1A, MIOS, MUSK, ESRP2, MED30, NOP14, ELOVL2, FAM174B, TAF1D, DPYSL5, RTL8A,
RCN1, DDX47, PUS7, GLUL, SPTLC2, ESYT1, PIMREG, NRGN, AUTS2, UGT2B15, ARHGAP6, SNX27, CHEK2, PRR11, SLC16A13, PDE4A, CIZ1, PACRGL, B3GLCT, BZW2, NUP155, FANCC, MAPK6, NPTXR, NLRC5,
LRRC75A, CDC7, TMPO, PITPNA, AKAP5, UNC5C, EMG1, ARHGDIA, SLC7A5, GLDC, MTMR1, JOSD1, CRISP3, INTS10, SMPDL3B, TERF2IP, MED20, TOP3A, SACK1H, NKAPD1, SLX4, RPL6, KIAA1191, PHF8, FOXK1,
METTL8, EEF1A1, MRPS17, BSPRY, NOB1, CDPF1, CRLF3, PPT1, TGM3, SLC7A2, ADO, CRYBG1, PAICS, ELOVL6, PPARD, MCM3, RPS3A, TRDN, FAM241B, SKA3, GAREM2, HMGXB4, SERBP1, EFNB2, TNFRSF11A,
FKBP11, TBC1D16, LOC102724428, RRP9, DBF4, NUP188, SPRY2, ADAMTS1, CERS6, MARCHF8, LIMK1, HNRNPF, VPS37B, PRSS2, HOXB9, CGREF1, LTF, PCGF3, BOP1, TGFA, ST8SIA4, SMC1A, SESN1, TFPI, AZGP1,
CKAP4, USP40, CHTF8, FAN1, HNRNPM, CHAF1B, OPRK1, GNPDA1, TROAP, LAMB1, REPS1, CRISPLD2, BMP7, CANT1, HAUS5, SAPCD2, C9orf40, DUSP4, METTL9, STK33, ALDH18A1, RBM43, NR2C2AP, EIF4EBP2, SH3BP2,
MSTO1, TBCCD1, LSM12, NOLC1, TMEM106C, WDR5, FAM78A, MMACHC, CAB39L, IL36RN, KCNH8, AREG, DUSP3, PLCG1, UTP4, CKS1B, PARPBP, C1orf116, ATP10A, IQCE, HEATR6, COTL1, NOP16, CASTOR2, PRSS23,
S100A11, PLEK2, RNPS1, GPR27, WRAP53, P3H1, ANGEL1, NREP, SMPD4, AKNA, SLC25A19, MREG, ASTN2, LARS2, IL20RA, TMPRSS4, SORD, SRSF2, RPIA, USP13, NAP1L1, RPL5, RANBP1, RBM28, SERPINB5,
KIF4A, CDCA2, ZNF512B, TMEM97, KCNMA1, RAB7A, RPSA, SMYD2, CENPO, WASF3, MTG1, CEP41, ZBTB16, GRK3, ENPP1, HMGB2, PERP, GOLM1, MPV17L2, DOT1L, ACKR3, TIMM8A, GAS2L3, KLHL29, RFFL,
FAM107B, URB1, ASF1B, ZNF318, DNAJC11, TP53RK, HASPIN, FRY, CLSPN, ZIC5, MTMR12, CBY1, HOXA10, MDC1, MRPL11, MALL, CREB3L2, ZNF664, LAD1, LAS1L, RAD54L2, CHST10, POU5F1B, FRAS1, RBM15B,
COLEC12, TMED7, NLGN1, TLCD3A, RAPGEF4, BRD1, EIF3L, AADAT, SLC4A4, DDIAS, DTL, DPYSL3, TUBB, LRRC59, RASEF, MAD2L2, EZR, SYNC, MCM7, B4GALNT1, ANKRD13B, CEPT1, MRPL30, RPL11, ZW10,
PMM2, C4orf46, PLK1, SSRP1, BMPR1B, PYDC1, ACP3, PDE6B, SOX4, QSOX2, PPIF, KIAA1549, ZNF584, UTP14A, SPTBN2, ZWILCH, KATNB1, PRKCSH, FANCG, TICRR, CPSF2, RAP2A, PHLDA3, CENPW, ADIPOR1,
TWNK, SDC2, SLC25A37, SUV39H1, TGFBR3, TNIP1, TAFA4, DLG5, ZNF629, SMG8, CEP85, PIK3R1, CD8A, UGT8, NALF2, CA12, ITGB1, WDR62, SLC29A1, ZBTB14, PPRC1, POM121, DPH2, PA2G4, KIFC1,
GPN3, PRNP, MFSD2A, GALP, ARHGAP11A, FRRS1, SETMAR, IGFBP5, EPB41L2, ADARB1, SUV39H2, AGO2, ERVMER34-1, IL27RA, SACK1D, CENPN, PRRC1, IKZF3
